Organism: Homo sapiens
Source: Harmonizome dataset CMAP Signatures of Differentially Expressed Genes for Small Molecules
Set type: small molecule perturbation
Association: gene-small molecule associations by differential expression of gene following small molecule perturbation
Measurement: gene expression by microarray

Increased expression (99):
- RIN3 (Ras and Rab interactor 3)
- RBFOX1 (RNA binding fox-1 homolog 1)
- MPPE1 (metallophosphoesterase 1)
- MAPK8IP3 (mitogen-activated protein kinase 8 interacting protein 3)
- RUNX1 (RUNX family transcription factor 1)
- LINC00115 (long independently transcribed non-coding RNA 115)
- CLUHP3 (CLUH pseudogene 3)
- DLGAP1 (DLG associated protein 1)
- PARP6 (poly(ADP-ribose) polymerase family member 6)
- TAOK1 (TAO kinase 1)
- SRF (serum response factor)
- CLIC5 (CLIC family member 5)
- VCX2 (variable charge X-linked 2)
- TMT1A (thiol methyltransferase 1A)
- CLEC4E (C-type lectin domain family 4 member E)
- PTCRA (pre T cell antigen receptor alpha)
- CRYBG2 (crystallin beta-gamma domain containing 2)
- ZC2HC1C (zinc finger C2HC-type containing 1C)
- CEACAM1 (CEA cell adhesion molecule 1)
- ATG10 (autophagy related 10)
- DPY19L1P1 (DPY19L1 pseudogene 1)
- ABCC6 (ATP binding cassette subfamily C member 6)
- EPS8L1 (EPS8 signaling adaptor L1)
- TTLL3 (tubulin tyrosine ligase like 3)
- OSR2 (odd-skipped related transciption factor 2)
- SERHL2 (serine hydrolase like 2)
- ZSCAN18 (zinc finger and SCAN domain containing 18)
- RAB36 (RAB36, member RAS oncogene family)
- PRKAR1B (protein kinase cAMP-dependent type I regulatory subunit beta)
- IL2 (interleukin 2)
- ATP8B1 (ATPase phospholipid transporting 8B1)
- CLEC1B (C-type lectin domain family 1 member B)
- SCD5 (stearoyl-CoA desaturase 5)
- IL6ST (interleukin 6 cytokine family signal transducer)
- DMBT1 (deleted in malignant brain tumors 1)
- FAM106A (family with sequence similarity 106 member A)
- SMAD4 (SMAD family member 4)
- SYCE1L (synaptonemal complex central element protein 1 like)
- MBL2 (mannose binding lectin 2)
- C1orf54 (chromosome 1 open reading frame 54)
- DRD2 (dopamine receptor D2)
- GK2 (glycerol kinase 2)
- IFITM1 (interferon induced transmembrane protein 1)
- CST4 (cystatin S)
- PDE4DIP (phosphodiesterase 4D interacting protein)
- DKK3 (dickkopf Wnt signaling pathway inhibitor 3)
- ZMYM5 (zinc finger MYM-type containing 5)
- RHO (rhodopsin)
- L3MBTL1 (L3MBTL histone methyl-lysine binding protein 1)
- AKAP5 (A-kinase anchoring protein 5)
- SNTB2 (syntrophin beta 2)
- CD28 (CD28 molecule)
- ST8SIA3 (ST8 alpha-N-acetyl-neuraminide alpha-2,8-sialyltransferase 3)
- ARVCF (ARVCF delta catenin family member)
- LOC1720
- PVR (PVR cell adhesion molecule)
- SLCO1A2 (solute carrier organic anion transporter family member 1A2)
- BAGE (B melanoma antigen)
- DLX2 (distal-less homeobox 2)
- CXCR2 (C-X-C motif chemokine receptor 2)
- CDH19 (cadherin 19)
- TLE4 (TLE family member 4, transcriptional corepressor)
- FZD10 (frizzled class receptor 10)
- SCNN1A (sodium channel epithelial 1 subunit alpha)
- SCN3A (sodium voltage-gated channel alpha subunit 3)
- HLA-DOA (major histocompatibility complex, class II, DO alpha)
- ACSS3 (acyl-CoA synthetase short chain family member 3)
- PTCH1 (patched 1)
- HFE (homeostatic iron regulator)
- SEMA3B (semaphorin 3B)
- RB1 (RB transcriptional corepressor 1)
- NAB1 (NGFI-A binding protein 1)
- NUDT7 (nudix hydrolase 7)
- ANGPT1 (angiopoietin 1)
- ATP2C2 (ATPase secretory pathway Ca2+ transporting 2)
- OLFM1 (olfactomedin 1)
- MUC3A (mucin 3A, cell surface associated)
- NF1 (neurofibromin 1)
- SLC10A1 (solute carrier family 10 member 1)
- ABCD4 (ATP binding cassette subfamily D member 4)
- DSCR4 (Down syndrome critical region 4)
- ACSL5 (acyl-CoA synthetase long chain family member 5)
- KCTD17 (potassium channel tetramerization domain containing 17)
- OR1F1 (olfactory receptor family 1 subfamily F member 1)
- SATB2 (SATB homeobox 2)
- OLR1 (oxidized low density lipoprotein receptor 1)
- PLA2G2A (phospholipase A2 group IIA)
- BCAP29 (B cell receptor associated protein 29)
- DST (dystonin)
- GLRA1 (glycine receptor alpha 1)
- RGS11 (regulator of G protein signaling 11)
- KCNJ5 (potassium inwardly rectifying channel subfamily J member 5)
- FRY (FRY microtubule binding protein)
- UGT2B28 (UDP glucuronosyltransferase family 2 member B28)
- CACNG1 (calcium voltage-gated channel auxiliary subunit gamma 1)
- TBX6 (T-box transcription factor 6)
- CNTN1 (contactin 1)
- DMP1 (dentin matrix acidic phosphoprotein 1)
- ZBTB20 (zinc finger and BTB domain containing 20)

Decreased expression (98):
- HDAC7 (histone deacetylase 7)
- PLCD1 (phospholipase C delta 1)
- MVP (major vault protein)
- KLHL28 (kelch like family member 28)
- RNF39 (ring finger protein 39)
- RSPH14 (radial spoke head 14 homolog)
- CNNM4 (cyclin and CBS domain divalent metal cation transport mediator 4)
- SERPINI1 (serpin family I member 1)
- ZNF34 (zinc finger protein 34)
- PACS1 (phosphofurin acidic cluster sorting protein 1)
- LRP3 (LDL receptor related protein 3)
- FSTL3 (follistatin like 3)
- CABYR (calcium binding tyrosine phosphorylation regulated)
- MTCP1 (mature T cell proliferation 1)
- LMO2 (LIM domain only 2)
- DCLRE1A (DNA cross-link repair 1A)
- TMEM8B (transmembrane protein 8B)
- KIAA1549L (KIAA1549 like)
- AKR1B1 (aldo-keto reductase family 1 member B)
- ZNF711 (ZFX family zinc finger ZNF711)
- ODF2 (outer dense fiber of sperm tails 2)
- SLC25A21 (solute carrier family 25 member 21)
- CYBRD1 (cytochrome b reductase 1)
- KIAA0319L (KIAA0319 like)
- ITGB2 (integrin subunit beta 2)
- POM121 (POM121 transmembrane nucleoporin)
- H2AC15 (H2A clustered histone 15)
- PDE8B (phosphodiesterase 8B)
- OTUB2 (OTU deubiquitinase, ubiquitin aldehyde binding 2)
- MDFI (MyoD family inhibitor)
- GNG4 (G protein subunit gamma 4)
- C1orf56 (chromosome 1 open reading frame 56)
- LRRC61 (leucine rich repeat containing 61)
- PRKX (protein kinase cAMP-dependent X-linked catalytic subunit)
- TPST2 (tyrosylprotein sulfotransferase 2)
- H1-6 (H1.6 linker histone, cluster member)
- SLC2A8 (solute carrier family 2 member 8)
- E4F1 (E4F transcription factor 1)
- CLDN15 (claudin 15)
- GABBR1 (gamma-aminobutyric acid type B receptor subunit 1)
- METTL16 (methyltransferase 16, RNA N6-adenosine)
- TRAF2 (TNF receptor associated factor 2)
- BRINP2 (BMP/retinoic acid inducible neural specific 2)
- LPAR4 (lysophosphatidic acid receptor 4)
- PROX1 (prospero homeobox 1)
- ADAM23 (ADAM metallopeptidase domain 23)
- PLBD1 (phospholipase B domain containing 1)
- C8A (complement C8 alpha chain)
- SPRYD7 (SPRY domain containing 7)
- TSKU (tsukushi, small leucine rich proteoglycan)
- OTUD3 (OTU deubiquitinase 3)
- MAP4K2 (mitogen-activated protein kinase kinase kinase kinase 2)
- ACTG2 (actin gamma 2, smooth muscle)
- ADTRP (androgen dependent TFPI regulating protein)
- TAGLN3 (transgelin 3)
- OTOF (otoferlin)
- BCAS3 (BCAS3 microtubule associated cell migration factor)
- PRKAR2B (protein kinase cAMP-dependent type II regulatory subunit beta)
- ZDHHC18 (zDHHC palmitoyltransferase 18)
- LOC100287590
- SCPEP1 (serine carboxypeptidase 1)
- IFI35 (interferon induced protein 35)
- KRT86 (keratin 86)
- NDRG4 (NDRG family member 4)
- MTHFSD (methenyltetrahydrofolate synthetase domain containing)
- FBXW7 (F-box and WD repeat domain containing 7)
- GATC (glutamyl-tRNA amidotransferase subunit C)
- ALKBH4 (alkB homolog 4, lysine demethylase)
- STEAP4 (STEAP4 metalloreductase)
- CLTCL1 (clathrin heavy chain like 1)
- LTC4S (leukotriene C4 synthase)
- MB (myoglobin)
- RAPSN (receptor associated protein of the synapse)
- NAA80 (N-alpha-acetyltransferase 80, NatH catalytic subunit)
- CLDN1 (claudin 1)
- TRMT9B (tRNA methyltransferase 9B (putative))
- IL17RA (interleukin 17 receptor A)
- ZNF215 (zinc finger protein 215)
- PCDH12 (protocadherin 12)
- SMPDL3B (sphingomyelin phosphodiesterase acid like 3B)
- ADCY6 (adenylate cyclase 6)
- MPP1 (MAGUK p55 scaffold protein 1)
- MYO1E (myosin IE)
- ELP6 (elongator acetyltransferase complex subunit 6)
- GTF2A1 (general transcription factor IIA subunit 1)
- GPR3 (G protein-coupled receptor 3)
- UGT8 (UDP glycosyltransferase 8)
- KCTD7 (potassium channel tetramerization domain containing 7)
- GMPR (guanosine monophosphate reductase)
- ALDH3A1 (aldehyde dehydrogenase 3 family member A1)
- LIME1 (Lck interacting transmembrane adaptor 1)
- GTF3C5 (general transcription factor IIIC subunit 5)
- DNAH17 (dynein axonemal heavy chain 17)
- RHOBTB2 (Rho related BTB domain containing 2)
- GNL3LP1 (G protein nucleolar 3 like pseudogene 1)
- FANCC (FA complementation group C)
- IFI6 (interferon alpha inducible protein 6)
- TCTN2 (tectonic family member 2)

Set: diflunisal-4210
